CPC020 MCF7 6H-BRD-A49848186-10.0
Homo sapiens, Enrichr library LINCS L1000 Chem Pert

Set type: genes differentially expressed after treatment with a drug or compound
Resource: https://clue.io/

Up-regulated or higher (132):
AKR1B1, NREP, CCR9, TCERG1, ZC3H7B, MYO1F, CCDC59, CAPN10, HSP90B1, ATP6V1E1, CTBP1, CREB3L1, DNASE1L1, REX1BD, FAM149B1, RAD50, BCAT2, BSPRY, ZNF93, APBA1, APEH, PTK2B, HEBP1, ARL4C, PKP3,
CHMP1B, MIA2, GBP2, ATP11A, DNAI2, KIRREL1, RITA1, ZRSR2, CCL25, ZNHIT6, CD40, DCTD, BAHCC1, ZNF84, RAC2, SLC25A13, CACNG5, ERLIN1, ZP2, DR1, PRCP, HLF, ASRGL1, DPYSL3, IGHM,
UBE2C, PPP1CC, CDC40, ABCA5, CEP68, MAIP1, VWA7, SMNDC1, SPACA9, FBXL12, CAV2, FOXC2, TAF1A, AP1M2, C11orf71, SH3BP5, LAP3, DGKG, ADAM10, AKAP8L, MPIG6B, AASS, POLR1HASP, MELK, ASIC2,
KLHL21, HNF4G, CEP76, GABRB3, NALF1, ARHGAP25, SYK, AOX1, C11ORF48, ADH5, ZNHIT2, ATP6V0E1, ENSA, MTHFD2, ALX3, BCLAF1, HSPH1, HSPB1, NABP1, IFI44L, ATP2B3, UBQLN2, ARPC2, ZNHIT3, CDHR1,
ABCA6, UTP25, GPR22, HNRNPAB, CLU, CDH3, JPT2, REEP5, DBH, FAM153A, ZZZ3, HCRT, CYLD, STIMATE, GAS2, GRAMD1B, XYLB, ZNF839, HLTF, ZNF586, UTP14A, RAB11B, ZZEF1, ARHGAP26, ACTG1,
FGF5, ZNF783, ZNHIT1, FNBP1, BAP1, PCLAF, DICER1

Down-regulated or lower (49):
DBR1, COL4A1, GNPAT, NQO2, CTSD, SYNE2, ATP8B2, EPOR, DBP, CACYBP, ZNF451, CLEC1B, GABBR2, CTTN, CDK6, ETF1, BIN3-IT1, AKR7A2, EBP, ATP2A3, NRTN, H2BC8, BICD2, GFPT1, GRK3,
DGCR6L, COPB2, CRYBB1, DUSP7, JMJD6, STAT5B, OXCT1, ALDOA, LSR, NRSN2, ASGR1, ARHGAP26, AGPAT1, COMT, EGFR, HBS1L, ATP2C1, DNAJB1, ALDH9A1, ETHE1, IKBKE, COCH, PRUNE1, LSM14A
